Organism: Homo sapiens
Source: KEA3, L1000FWD kinase drug targets library
Content: genes that change under drugs that target the kinase (L1000)

Genes (423):
ABCA8, ABHD2, ACACB, ACSL5, ACTA2, ADAMTS1, ADD3, AGPAT5, AKR1B10, AKR1C1, AKR1C2, AKR1C3, ALB, ALDH1A1, ALDH3A1, AMFR, ANKRD6, ANO1, ANPEP, ANXA1, ANXA9, AREG, ARF1, ARHGAP32, ARL6IP1,
ASPN, ATP6V1D, BACE2, BAD, BAG6, BCHE, BCL6, BEX1, BID, BLMH, BLVRB, BNIP3L, C1QBP, C4BPA, C6, CA4, CADM1, CANT1, CAP1, CBR1, CCDC86, CCNG2, CD24, CD59, CD69,
CD74, CD9, CD93, CDC5L, CDH6, CDK14, CDKN1A, CDKN1C, CEACAM7, CFI, CHAC1, CHI3L1, CHN2, CHORDC1, CIRBP, CLC, CNOT4, COG2, COG7, COLEC12, COMP, COQ8A, CRIP1, CSPG4, CST3,
CST6, CTSB, CUL4B, CXCL1, CXCL8, CYBA, CYP26A1, CYP4F3, DAPK1, DARS1, DCN, DDIT4, DDX39A, DEGS1, DHX9, DIMT1, DLEU1, DPP4, DPP8, DSP, DUOX2, DUSP6, EEF1E1, EIF4A1, EIF5,
EMG1, EMP1, ENC1, ENOPH1, EPB41L3, EPB41L4B, EPHX1, ERC1, EXPH5, EZR, FABP5, FAF2, FBXW7, FCER1A, FGFR2, FGFR3, FHL1, FLNA, FMO2, FOLR1, FOXN3, FPGS, FRYL, FXR1, G3BP1,
GABARAPL1, GABPB1, GABRE, GABRP, GADD45B, GALC, GALNT14, GAS1, GATA6, GBP1, GCC2, GEM, GFOD1, GGT1, GINS1, GINS2, GOLM1, GOLT1B, GPR137B, GSR, GSTP1, GUSB, H1-0, H2BC5, HAUS7,
HBD, HBP1, HIP1, HIPK1, HLA-E, HMOX1, HNRNPDL, HNRNPH3, HOMER2, HOXA5, HSD17B11, HSPA1A, HSPA2, HSPB8, IDS, IER5, IFI27, IFITM1, IFRD2, IGFBP7, IGHM, IL17RB, ILF3, ISCU, ISYNA1,
ITM2A, JUND, KANK1, KDM3A, KDM4B, KDM7A, KLF2, KLK10, KLK2, KLK3, KMO, KRT6B, LAMB1, LBP, LEFTY1, LIMCH1, LPCAT1, LRRC41, LRRFIP1, LSP1, LUM, LY75, MAFB, MAN1A1, MAOA,
MAOB, MARCHF6, MARCO, MCL1, MDK, ME1, MICAL2, MICALL1, MINK1, MKRN1, MLLT11, MMD, MME, MMP12, MMP9, MNAT1, MRPL3, MRPS12, MRTO4, MT1E, MTA1, MXRA7, MYH10, NCALD, NDP,
NEAT1, NEBL, NELL2, NFIB, NME4, NMU, NOP10, NOP16, NOTCH2NLA, NPY1R, NQO1, NRCAM, NRIP1, NRN1, NSMAF, NT5E, NUDCD3, OLA1, OLFM4, OLFML3, OPN3, OS9, PABPC4, PAPSS2, PCBP2,
PCLAF, PCOLCE2, PCP4, PDLIM2, PDP1, PDPK1, PDZK1, PECAM1, PEG10, PFKFB3, PFN2, PGBD5, PGM3, PHF3, PIGB, PIK3C2B, PIP4K2C, PIR, PKM, PLAC8, PLBD1, PLEK2, PLPP1, PLS3, PMAIP1,
PNN, PNO1, POGLUT2, POLE2, PPDPF, PPIF, PPM1H, PRKAR2B, PRKCA, PRMT1, PRMT5, PROM1, PSENEN, PSMD2, PTCH1, PTGS1, PTMA, PTN, PTP4A1, PTPRK, PTX3, PXMP2, QSOX1, RAB32, RAB3B,
RABGAP1, RARRES2, RBP1, REEP5, RELN, RETREG2, RGS1, RGS4, RHOBTB1, RHOBTB3, RIOK3, RNASE1, RNASE2, RNF19B, RNF38, ROBO1, RPL10, RPL36, RPP40, RPS26, RPS6KA5, RRP12, RRP15, RTN2, S100A11,
S100A7, S100A8, S100P, SCYL3, SDF2L1, SDS, SEC13, SEPTIN6, SEPTIN8, SERINC1, SERPINB1, SERPINB2, SERTAD2, SF1, SFN, SFRP4, SHC1, SIGIRR, SIK1, SKAP2, SLC11A2, SLC2A3, SLC39A14, SLC39A8, SLC75A1,
SLC7A11, SLPI, SNRPB2, SNRPD1, SORBS2, SORBS3, SORD, SOX4, SPART, SPTAN1, SRD5A1, SRGN, SRP72, SRPRA, SRPRB, SRSF1, SRSF3, STIP1, STK17A, STOM, STXBP1, SUCLA2, SULF1, TACC2, TAOK3,
TARDBP, TAX1BP1, TBX3, TCERG1, TFAP2A, TIMM17B, TIMM9, TIMP4, TMC5, TMED2, TMEM100, TMEM126B, TNFAIP2, TNFAIP8, TNFRSF11B, TNFSF4, TOB1, TPM1, TRBC1, TRIB2, TRIL, TRIM16, TRIM29, TRPS1, TSC22D3,
TSEN2, TSNAX, TSPAN13, TSPAN5, TTC3, TUBA4A, TUBB2B, TXNDC9, TXNIP, UBA1, USP9X, VAMP2, VNN1, VTCN1, XIST, YWHAE, ZBTB18, ZFAND5, ZMYND8, ZNF292, ZNF451, ZNF91, ZW10

Set: PRKDC CPC014 HA1E 6H:BRD-K00337317-001-01-7:10
